Set: BRD-K96704648_-666_A549_6.0_h_10.0_um
Species: Homo sapiens
Database: Harmonizome dataset LINCS L1000 CMAP Signatures of Differentially Expressed Genes for Small Molecules
Set type: small molecule perturbation
Association: gene-small molecule associations by differential expression of gene following small molecule perturbation
Measurement: gene expression by L1000 assay

Increased expression (47):
- PTGIS (prostaglandin I2 synthase)
- CA12 (carbonic anhydrase 12)
- APOD (apolipoprotein D)
- SLC2A3 (solute carrier family 2 member 3)
- SCGB2A2 (secretoglobin family 2A member 2)
- DDIT4 (DNA damage inducible transcript 4)
- BAX (BCL2 associated X, apoptosis regulator)
- CD200 (CD200 molecule)
- CLDN3 (claudin 3)
- COX7A1 (cytochrome c oxidase subunit 7A1)
- TCTA (T cell leukemia translocation altered)
- ARG2 (arginase 2)
- EFS (embryonal Fyn-associated substrate)
- PHYH (phytanoyl-CoA 2-hydroxylase)
- RGS5 (regulator of G protein signaling 5)
- EIF1AY (eukaryotic translation initiation factor 1A Y-linked)
- KDM5D (lysine demethylase 5D)
- BTG3 (BTG anti-proliferation factor 3)
- SPRY1 (sprouty RTK signaling antagonist 1)
- H3-3B (H3.3 histone B)
- RPS6KA1 (ribosomal protein S6 kinase A1)
- SCGB2A1 (secretoglobin family 2A member 1)
- COL9A3 (collagen type IX alpha 3 chain)
- PDGFD (platelet derived growth factor D)
- DDX3Y (DEAD-box helicase 3 Y-linked)
- PROM1 (prominin 1)
- MCAM (melanoma cell adhesion molecule)
- SCGB1D2 (secretoglobin family 1D member 2)
- PPP1R16B (protein phosphatase 1 regulatory subunit 16B)
- PLIN2 (perilipin 2)
- TLR4 (toll like receptor 4)
- ADIRF (adipogenesis regulatory factor)
- SULF1 (sulfatase 1)
- MMP12 (matrix metallopeptidase 12)
- CDC42 (cell division cycle 42)
- RGS2 (regulator of G protein signaling 2)
- SFN (stratifin)
- NES (nestin)
- 1060P11.3
- PAPSS2 (3'-phosphoadenosine 5'-phosphosulfate synthase 2)
- BNIP3L (BCL2 interacting protein 3 like)
- GPATCH8 (G-patch domain containing 8)
- DUSP4 (dual specificity phosphatase 4)
- TCF4 (transcription factor 4)
- MGP (matrix Gla protein)
- ADGRF5 (adhesion G protein-coupled receptor F5)
- TIMP3 (TIMP metallopeptidase inhibitor 3)

Decreased expression (30):
- NUP85 (nucleoporin 85)
- SRSF1 (serine and arginine rich splicing factor 1)
- ME1 (malic enzyme 1)
- MAP4K4 (mitogen-activated protein kinase kinase kinase kinase 4)
- PHKA1 (phosphorylase kinase regulatory subunit alpha 1)
- LDLR (low density lipoprotein receptor)
- EIF5A (eukaryotic translation initiation factor 5A)
- RUNX1 (RUNX family transcription factor 1)
- CST3 (cystatin C)
- CASP2 (caspase 2)
- TRAM2 (translocation associated membrane protein 2)
- HLA-DQA1 (major histocompatibility complex, class II, DQ alpha 1)
- CCL18 (C-C motif chemokine ligand 18)
- HSPA1A (heat shock protein family A (Hsp70) member 1A)
- NXT2 (nuclear transport factor 2 like export factor 2)
- JPT1 (Jupiter microtubule associated homolog 1)
- CD163 (CD163 molecule)
- EIF5B (eukaryotic translation initiation factor 5B)
- ATF5 (activating transcription factor 5)
- BID (BH3 interacting domain death agonist)
- NIBAN1 (niban apoptosis regulator 1)
- PPIF (peptidylprolyl isomerase F)
- PTPRO (protein tyrosine phosphatase receptor type O)
- RALB (RAS like proto-oncogene B)
- HMOX1 (heme oxygenase 1)
- CSF1R (colony stimulating factor 1 receptor)
- SMC1A (structural maintenance of chromosomes 1A)
- XIST (X inactive specific transcript)
- CADM1 (cell adhesion molecule 1)
- NRIP3 (nuclear receptor interacting protein 3)
